Raclopride
Homo sapiens, Enrichr library LINCS L1000 Chem Pert Consensus Sigs

Set type: genes differentially expressed after treatment with a drug or compound
Resource: https://maayanlab.cloud/sigcom-lincs/#/Download

Up-regulated or higher (245):
A2M, ABHD6, ADAT1, ADGRE5, ADGRF5, ADGRG2, ADO, ADORA2B, AICDA, ANOS1, ANXA10, AQP3, AREG, ASF1B, ATP6V1D, BCAR3, BEX1, BEX3, BHMT, BMP4, BPHL, CA12, CA3, CA9, CALCA,
CAMK2N1, CASP7, CCDC86, CD40, CD99, CDC20, CDC25A, CDC45, CDC6, CDC7, CDCA3, CDK2, CHEK1, CIT, CLCA4, CLTB, CNPY3, COX17, CR2, CRABP1, CST7, CXCL14, CXCL9, CYB5A, CYP24A1,
CYP26B1, CYP2J2, CYREN, DHFR, DHRS9, DNAJC9, DONSON, DTL, ECM1, EGR2, EIF1AY, EMP2, ENO2, ENO3, ENOPH1, ENPEP, ERAP2, EREG, EXOSC4, F2R, FABP7, FAM120A, FANCG, FANCI, FBN2,
FBXO11, FEN1, FGG, FLRT3, FOXM1, G3BP1, GALNT14, GBP1, GINS1, GINS2, GINS3, GINS4, GNAS, GPX3, GSTT1, HACD3, HAUS6, HEATR1, HELLS, HILPDA, HMGB1, HOMER2, HOMER3, HOPX, HOXB7,
ID1, ID3, IFRD2, IGF1, IL1RAP, IL32, IMP3, INHBB, JAKMIP2, KCNJ15, KCNJ16, KCNK12, KIF15, KIF23, KL, KRT13, KRT7, L1CAM, LBH, LIMCH1, LPAR1, LPCAT1, LUM, MAP3K7CL, MBOAT2,
MCM2, MCM3, MCM5, MCM6, MELK, MLH1, MME, MRPL39, MRPL57, MRPS16, MRPS2, MS4A1, MT2A, MTHFD1, MXRA5, MYBL1, MYL2, NCAPH, NCBP1, NEBL, NEDD9, NETO2, NOTCH3, NPY1R, NR3C1,
NRN1, NRP1, NUP85, NVL, OLFML2A, ORC6, PCLAF, PCNA, PCOLCE2, PDLIM2, PEA15, PFN2, PKM, PLOD2, PLP1, PMEPA1, PMP2, POLA1, POLE3, PPARG, PRIM1, PRKCH, PRPS1, PSIP1, PTGER3,
PTPN13, PTPRZ1, RAD51, RAD51AP1, RADX, RBPJ, RFC3, RFC5, RFTN1, RGCC, RGS13, RHOH, RMI1, RNASEH2A, RNF167, RPL39L, RPS4Y1, RRP8, S100A2, SALL1, SAMD4A, SCNN1A, SDC1, SDF2L1, SFTPA2,
SFTPB, SHCBP1, SLBP, SLC43A3, SLC47A1, SLC4A4, SMC2, SNAPC5, SPINK5, SPOCK2, SPRED2, SRSF1, SUV39H1, SYT17, TACC3, TBX2, TFDP1, TFPI2, TGFBR2, TIMM8B, TIMP3, TIPIN, TLR4, TMEM176B, TMEM177,
TMEM223, TMEM38B, TNFRSF1A, TNIP1, TNNC1, TOR1A, TRAPPC3, TRIM16, TRIM9, TRMT2B, TRPA1, TTF1, TTN, TUBB, TUBB2B, TUBB4B, TXNDC9, UMOD, VEGFA, ZNF395

Down-regulated or lower (238):
ACO2, ADAMTS1, ADD3, ADIRF, AGR2, ANKRD10, APBB2, APOD, ARHGEF2, ARL4A, ASNS, ATF3, ATP1B3, ATP2B1, ATP9A, AUTS2, AZGP1, BTG1, BTG2, C2CD2, C2CD5, CANT1, CARMIL1, CCNG1, CD9,
CD93, CDH17, CDKN1B, CDKN1C, CEACAM6, CFB, CHPT1, CLDN15, CLDN3, CLU, CNN1, COBL, COL14A1, CPB1, CPT1A, CRISP3, CRYM, CST3, CXCL1, CXCL2, CXCL3, CXCL8, CYFIP1, DACH1, DDIT4,
DEPTOR, DHRS7, DIXDC1, DLD, DLGAP4, DLK1, DLX5, DPP4, DSP, DSTN, DUSP5, EFHC1, EPCAM, FAM171A1, FGF13, FGFR4, FLNA, FOSB, FOXO4, GAB2, GADD45A, GALNT7, GAS1, GATA2, GATA6,
GCNT1, GLIPR1, GLUD1, GMPR, GNG11, GPER1, GPX2, GRB7, GSDMB, GUCY1A1, HEPH, HEXB, HMOX1, HPGDS, HPSE, HSPA8, HSPB1, HTRA1, IFI27, IFI6, IFRD1, IQGAP2, ITGA6, JAM3, JCHAIN,
JMJD1C, JUNB, KCTD12, KLF10, KLF2, KLHL21, KRT19, LAMA4, LAMB1, LAMP5, LCN2, LGALS3, LGR5, LHFPL2, LIMS1, LPAR2, LRCH4, LTBP3, LYN, MAGED1, MAMLD1, MAP1LC3B, MAP7, MAPKBP1, MDK,
MGP, MMP12, MMP9, MRPS30, MT1M, MTCL1, MUC16, MYB, MYLIP, MYLK, MYOF, NCOA1, NCOA2, NID2, NLRP2, NOTCH2, NPC1, NUPR1, NXF3, OAT, OLFM4, OSR2, PDGFRA, PDZRN3, PEG3,
PELI1, PENK, PERP, PF4, PIP5K1B, PLA2G2A, PLBD1, PLCB1, PLCB3, PMAIP1, PMP22, PNMA1, PPM1H, PPP1R15A, PRKAR2B, PROM1, PRSS3, PTPRN2, RAB40B, RAB8A, RASA4, REG1A, REG3A, RESF1, RGS1,
RGS4, RHOB, RND3, RPS6KA5, RRAGC, RSRP1, S100A9, SATB1, SCGB1D2, SCGB2A1, SCGB2A2, SCPEP1, SERPINA3, SERPINF1, SFRP1, SFRP4, SH3BP4, SH3YL1, SLC12A2, SLC15A2, SLC25A13, SLC25A14, SLC44A4, SOX9, SP100,
SPON1, SPON2, SPP1, SQSTM1, SRGN, SRPK2, SSB, SSBP2, STAR, STIMATE, STUB1, SVIL, SYT1, TARBP1, TCF4, TGIF1, TM4SF1, TMC5, TOB1, TOX3, TPBG, TPD52L1, TPPP3, TRPS1, TSC22D1,
TSPAN13, TSPAN8, TSPO, TUBA1A, VPS13B, VPS13C, XPNPEP1, ZC3H12A, ZFPM2, ZKSCAN1, ZNF423, ZSCAN18, ZYX
